# Berbamine (dihydrochloride)_HCT15

Organism: Homo sapiens
Source: Harmonizome dataset Tahoe Therapeutics Tahoe 100M Perturbation Atlas
Set type: drug perturbation
Association: gene-drug perturbation associations by differential expression of gene following drug perturbation
Measurement: gene expression by RNA-seq

Berbamine (dihydrochloride) perturbation in HCT15 cell line (Tahoe Therapeutics)

Increased expression (100):
GBE1, MYH9, BNIP3L, SCD, PCBP2, PABPC1, EEF2, GOLGA4, TOP2A, TPM3, ZNF292, HMGCS1, UBA6, KIF5B, TMF1, VEGFA, NUP58, ENO1, SLC2A3, FDPS, PPP1R15A, EIF4H, HUWE1, AKAP9, SRRM2,
HNRNPA1, SET, PLOD2, CENPF, NDRG1, LOC112694756, RAB6A, RPS3, YWHAG, N4BP2L2, SFPQ, ACBD3, KDM4C, RBPJ, DSCAM, IQGAP1, KTN1, NCKAP1, RIOK3, YBX1, MKI67, RAD23B, ITGB1, KRT18, BBX,
KMT2E, RPS12, SMC4, EEF1A1, SMG1, PDE4D, APLP2, RCOR1, PCM1, DSPP, HNRNPA2B1, WAC, FHIP1A, TOR1AIP2, RBM26, SEC23A, SMAD4, RNF145, HNRNPDL, PRRC2A, MACF1, SBF2, TFG, EGLN1, SOS1,
CYP51A1, RPL7, DNAJC5, YWHAZ, HMGA1, HMGCR, INSIG2, ZNF148, TPX2, MSMO1, RPS2, ERBIN, MYL6, CTNND1, HSD17B12, EIF4G2, OGA, HJURP, ANXA2, RSRC2, BRD2, MT2A, MED13, OPTN, RNMT

Decreased expression (100):
- GAPDH (glyceraldehyde-3-phosphate dehydrogenase)
- AHNAK (AHNAK nucleoprotein)
- ERRFI1 (ERBB receptor feedback inhibitor 1)
- TPT1 (tumor protein, translationally-controlled 1)
- HSPA5 (heat shock protein family A (Hsp70) member 5)
- HSP90AA1 (heat shock protein 90 alpha family class A member 1)
- HSP90B1 (heat shock protein 90 beta family member 1)
- CCDC200 (coiled-coil domain containing 200)
- VCL (vinculin)
- INTS6 (integrator complex subunit 6)
- TPM4 (tropomyosin 4)
- HDLBP (high density lipoprotein binding protein)
- PLEC (plectin)
- FUS (FUS DNA/RNA binding protein)
- PTMA (prothymosin alpha)
- FAT1 (FAT atypical cadherin 1)
- SERINC5 (serine incorporator 5)
- RRBP1 (ribosome binding protein 1)
- WWOX (WW domain containing oxidoreductase)
- GNB1 (G protein subunit beta 1)
- ARF1 (ARF GTPase 1)
- HNRNPD (heterogeneous nuclear ribonucleoprotein D)
- IARS1 (isoleucyl-tRNA synthetase 1)
- EIF4G3 (eukaryotic translation initiation factor 4 gamma 3)
- UGDH (UDP-glucose 6-dehydrogenase)
- PATJ (PATJ crumbs cell polarity complex component)
- RPL7A (ribosomal protein L7a)
- PPP1R10 (protein phosphatase 1 regulatory subunit 10)
- ZFHX3 (zinc finger homeobox 3)
- FHIT (fragile histidine triad diadenosine triphosphatase)
- GPHN (gephyrin)
- HMGB1 (high mobility group box 1)
- RPLP2 (ribosomal protein lateral stalk subunit P2)
- RPS25 (ribosomal protein S25)
- LRPPRC (leucine rich pentatricopeptide repeat containing)
- ARIH1 (ariadne RBR E3 ubiquitin protein ligase 1)
- DLG1 (discs large MAGUK scaffold protein 1)
- SLC25A36 (solute carrier family 25 member 36)
- NFAT5 (nuclear factor of activated T cells 5)
- RPS24 (ribosomal protein S24)
- LRRC23 (leucine rich repeat containing 23)
- RPL36A (ribosomal protein L36a)
- VMP1 (vacuole membrane protein 1)
- CRK (CRK proto-oncogene, adaptor protein)
- RPLP1 (ribosomal protein lateral stalk subunit P1)
- SUMF1 (sulfatase modifying factor 1)
- CTTN (cortactin)
- SDC4 (syndecan 4)
- UBB (ubiquitin B)
- TAF1D (TATA-box binding protein associated factor, RNA polymerase I subunit D)
- CCND1 (cyclin D1)
- IMMP2L (inner mitochondrial membrane peptidase subunit 2)
- HBP1 (HMG-box transcription factor 1)
- H1-4 (H1.4 linker histone, cluster member)
- SQSTM1 (sequestosome 1)
- HNRNPU (heterogeneous nuclear ribonucleoprotein U)
- HNRNPL (heterogeneous nuclear ribonucleoprotein L)
- ANKHD1 (ankyrin repeat and KH domain containing 1)
- UBE2I (ubiquitin conjugating enzyme E2 I)
- LLGL2 (LLGL scribble cell polarity complex component 2)
- RPL4 (ribosomal protein L4)
- HNRNPK (heterogeneous nuclear ribonucleoprotein K)
- ST13 (ST13 Hsp70 interacting protein)
- HLA-E (major histocompatibility complex, class I, E)
- CUX1 (cut like homeobox 1)
- RPL8 (ribosomal protein L8)
- ATP2A2 (ATPase sarcoplasmic/endoplasmic reticulum Ca2+ transporting 2)
- GOLGA3 (golgin A3)
- KLF6 (KLF transcription factor 6)
- STAU1 (staufen double-stranded RNA binding protein 1)
- HSP90AB1 (heat shock protein 90 alpha family class B member 1)
- FRMD5 (FERM domain containing 5)
- DIAPH2 (diaphanous related formin 2)
- LOC102724023 (glutamine amidotransferase class 1 domain containing 3B)
- KPNB1 (karyopherin subunit beta 1)
- MTAP (methylthioadenosine phosphorylase)
- EGR1 (early growth response 1)
- SUN1 (Sad1 and UNC84 domain containing 1)
- SERPINB6 (serpin family B member 6)
- PTPRF (protein tyrosine phosphatase receptor type F)
- ILF3 (interleukin enhancer binding factor 3)
- JUN (Jun proto-oncogene, AP-1 transcription factor subunit)
- PISD (phosphatidylserine decarboxylase)
- EPCAM (epithelial cell adhesion molecule)
- RPL6 (ribosomal protein L6)
- CCT8 (chaperonin containing TCP1 subunit 8)
- HSPH1 (heat shock protein family H (Hsp110) member 1)
- LARP4B (La ribonucleoprotein 4B)
- CAP1 (cyclase associated actin cytoskeleton regulatory protein 1)
- MYO1E (myosin IE)
- FAF1 (Fas associated factor 1)
- PTPRK (protein tyrosine phosphatase receptor type K)
- OXSR1 (oxidative stress responsive kinase 1)
- MSI2 (musashi RNA binding protein 2)
- SCAPER (S-phase cyclin A associated protein in the ER)
- CALU (calumenin)
- UBE2B (ubiquitin conjugating enzyme E2 B)
- RTN3 (reticulon 3)
- SLC16A3 (solute carrier family 16 member 3)
- TNRC6B (trinucleotide repeat containing adaptor 6B)
